Organism: Homo sapiens
Source: Enrichr library LINCS L1000 Chem Pert
Set type: genes differentially expressed after treatment with a drug or compound
Resource: https://clue.io/

Up-regulated or higher (135):
ACKR3, TRIM29, VAV3, SCPEP1, PRAF2, CA12, GJA1, EFNA1, DCN, OS9, CYP4B1, NOP53, RPL31, ISG15, SH3BGRL, PSAP, BCAS3, KRT4, RGS1, MID1, SULF1, PTN, ZNF652, NMRK1, H2AC6,
TNFSF10, STOM, STK38L, MUC1, SULT1A1, NEBL, HSPB8, FGF9, KLHL24, P4HTM, PROS1, TP53TG1, TSC22D3, HBB, SLC1A1, PAN2, AKR1C2, PDCD4, MINDY1, RAB25, S100A4, HLA-DQA1, PLAAT4, IFI6, TRAPPC6A,
SYNE2, ALDH3B1, MAN2B1, PLBD1, LXN, SH3YL1, SOD2, BBS1, NEAT1, SPG11, FOSL2, RARRES1, H2BC5, CBS, PPL, ATM, EFEMP1, YPEL5, ORAI3, MUC4, FGG, IFITM1, KRT13, SCNN1A, SPATA20,
FBLN1, AHNAK, KYNU, NOTCH3, ANXA4, IDUA, IFI27, VPS51, IGBP1, MXRA5, LTBP1, HPGD, GPX2, RASSF2, PLCG2, TNS3, PIK3C2B, ATP2B4, STC1, METRN, GRN, GAA, CFB, AKR1C1, PAK6,
TMT1A, KDM5B, WDR45, AOPEP, CFD, GPNMB, RABGAP1L, MAOA, SSH3, SPINT1, BTG1, GLUL, TRIM22, KRT19, CTSD, NPEPL1, GSN, VPS13B, SAT1, CAPN1, ATF3, FCGBP, UST, NUPR1, DEFB1,
DNAJB2, EHD3, DDR1, ALDH3A1, LAMB2, SLCO2A1, OLFML2A, EGFL6, C1R, GATA3

Down-regulated or lower (164):
NETO2, CCNB2, CEP55, AURKB, ANP32E, PHLDA2, NDC80, GINS2, RFC3, PRSS2, TUBB6, CDK1, GTSE1, SOX9, KPNA2, ANXA3, PLAUR, MELK, EZH2, H2AZ1, DUSP4, UAP1, ATAD2, IER3, MCM3,
SRM, HMMR, ELOVL2, MCM7, H2AX, MALL, TUBB, DHFR, POLE2, NPY, RFC2, LIG1, TNC, PTX3, TMPO, LBR, H4C3, CDC20, CKS2, CHEK2, RRM1, CDC6, RRM2, EGR3, MCM6,
DCK, HSP90AA1, TPX2, USP1, FEN1, DTL, SCGB2A2, SMC4, MAP4K4, TMEM97, RANBP1, CDKN3, FOSL1, CKS1B, DONSON, TK1, MCM4, PCLAF, DLGAP5, TYMS, BRCA1, KIF20A, IL13RA2, MCM10, EXOSC9,
TUBG1, PARP2, FANCI, TUBB3, RACGAP1, EGR2, ALDH1A3, MAD2L1, MCM2, STMN1, NAV3, GALNT3, PTTG1, BIRC5, CENPN, PBK, PHLDA1, CCNF, CD36, IFRD2, CDCA3, EXO1, PRSS3, MSH6, UPP1,
SLC20A1, GAL, NPTX2, PSPH, VRK1, SMC2, SPC25, PLK4, CCNA2, DNAJC9, TIPIN, CDCA4, NCAPG2, RAD51AP1, TOP2A, TUBB4B, MTF2, CENPF, SFRP1, MCM5, NCAPH, FANCG, ASF1B, PRC1, TACC3,
BUB1, ETV1, DBF4, SCGB1D2, CENPA, ASPM, CSE1L, PLK1, ZWILCH, CENPU, ZWINT, CDC25A, DUSP6, TTK, LMNB1, PCNA, GINS1, UBE2C, SH2B3, MYBL2, HMGA2, NEK2, SDF2L1, NCAPG, HMGB2,
TRIP13, SHCBP1, SERPINE2, AURKA, DEPDC1, CCND1, FOXM1, TMEM158, NEIL3, HJURP, UBE2S, CDC45, SPDL1, SPRY2

Gene list: LJP005 MCF10A 24H-pelitinib-0.12
